fluvoxamine
Homo sapiens, DSigDB

Evidence: expression signature from Connectivity Map microarrays

Up in MCF7 cells (3):
- CCNG2 (cyclin G2)
- EGR1 (early growth response 1)
- LPIN1 (lipin 1)

Down in PC3 cells (2):
- APP (amyloid beta precursor protein)
- CYP1B1 (cytochrome P450 family 1 subfamily B member 1)

Up in PC3 cells (4):
DDIT3, DNAJB9, CXCL8, HERPUD1
